DAU-5884
Homo sapiens, Enrichr library LINCS L1000 Chem Pert Consensus Sigs

Set type: genes differentially expressed after treatment with a drug or compound
Resource: https://maayanlab.cloud/sigcom-lincs/#/Download

Up-regulated or higher (248):
GALNT14, ST6GALNAC5, ME3, ARPP19, NPTX1, CEMIP, DNAJA3, KRT14, TMEM165, PLIN3, SLC35F2, LIF, CHL1, CTPS2, PDZK1IP1, ZNF665, RASL10A, ZNF589, POLR3K, ENDOD1, CHST2, PCLAF, EPYC, IPO13, QRSL1,
RPL39L, DNAJC16, SFTPB, BPIFA1, B4GALT5, RHOBTB3, CLDN10, TNFRSF11B, COL5A2, ADAM12, MMP1, CTSG, CDA, NXN, IGLL1, BCL7A, DGKZ, ART3, SESN1, THBS2, NLK, PRTN3, NDNF, EIF5, TLR4,
NPR3, HOXB2, XRCC6, S100A9, RPS4Y1, TENT4A, UQCRC2, CA11, EEF1A2, PKM, PFKL, ALDH1A3, SCGB2A1, GPRC5A, AZU1, NUAK1, PCNA, RRM2, LIMCH1, TSPO, TERF2, PTX3, IRS2, TFRC, DOK5,
COL11A1, CHI3L2, GFAP, TFPI2, CHAC1, SOD2, TMEM158, CDC20, COL6A1, ZNF264, FABP7, TMEM100, GJA1, VTCN1, CRYAB, AKAP11, PSD3, SCRG1, ILF2, ACD, CIAO3, RNF6, ZNF544, WDR7, ACADM,
PCSK1, ZNF415, RSL1D1, ENC1, KRT19, CNOT4, CCK, PDGFRA, AQP4, NACC2, HDDC2, ZNF365, AKAP7, APBA2, TOB1, CCNF, PRC1, MAGEA3, KLK6, CDC42EP3, ADARB1, STAP1, PMM2, LSM7, TXNDC9,
RAB25, PGBD5, FEZ2, MRTFB, NARS2, HOPX, TRAF3IP2, BUB1B, IFITM3, CCNE1, NSF, CD58, PDGFC, CITED2, MUC16, GRWD1, DUSP2, CD82, HSPA8, S100A8, PLEKHM1, LAMB3, TLE1, TIA1, ALOX5AP,
GPI, MRPS2, ZNF423, VPREB3, RPS5, NAV3, PPP3CB, LRRC15, MPC2, LRP8, PWP2, KRT17, KLK10, PRMT1, SLC1A3, GABRA1, UBE2S, KDELR3, POLE2, LTF, KCNN4, PAEP, PRKD3, MSLN, SMAD1,
CYREN, PAXBP1, SERPINE2, PRDX2, PPP2R5E, GULP1, ALOX5, TYMS, CHST1, FNDC3A, NRGN, CD84, LCN2, CPE, AGK, SMARCD3, CNR1, ELANE, SLPI, COMP, MMP7, CX3CR1, BTG3, TFAP2C, ZNF652,
DACT1, PLK1, DLD, RACGAP1, UBE3C, GABRP, ID3, POSTN, HOXB6, OAZ1, ZNF430, HS2ST1, GYS1, NT5E, TUBGCP4, PPME1, ADCY2, POLD1, LTBP3, BCL11A, ZWINT, SLC2A5, KRT7, SFTPA2, PMP22,
UBE2G2, TOP2A, RFC2, KRT15, LMO4, GRIA2, MKNK1, UXS1, VPS28, ZNF91, METTL4, CYP24A1, PDE4A, CDCA3, FKBP14, TPST1, GLRB, APLP1, CKB, IL17RB, SCGB1D2, ARNT2, CAMP

Down-regulated or lower (247):
A2M, ACKR1, ACKR3, ADGRL4, ADH1B, ADH5, ADIRF, AGA, AGR2, AGTR1, AHNAK, AIF1, ALB, ALCAM, ALDH1A1, ALDH2, ALDH3A1, ALDOB, ANPEP, ANXA5, APOA1, APOD, APOLD1, AQP1, ARL4A,
ATF3, ATG3, ATP1B3, ATP6V1G1, BACE2, BCHE, BCL3, BMP7, BTG1, CALML3, CAV1, CAVIN2, CCL19, CCL21, CCL5, CCR7, CD48, CD8A, CD93, CDH5, CDKN1A, CFDP1, CHRDL1, CLDN5, CLEC3B,
CLGN, CLIC2, CLU, COCH, COL14A1, COL15A1, COL4A2, CPA3, CPQ, CPVL, CRIP1, CSF2RB, CTSC, CTSZ, CXCL12, CXCL14, CYB5A, CYP2E1, CYP4B1, DAAM1, DACH1, DCHS1, DEFA5, DES, DNASE1L3,
DUSP3, EMCN, ENPEP, ESYT1, ETS2, F2RL1, FABP1, FABP4, FABP5, FBN2, FBP1, FCER1A, FGF13, FGL2, FIS1, FOSB, FUT8, FYB1, GDF15, GGH, GOLGA8H, GPNMB, GPR137B, GPR183, GPX2,
GPX3, GREB1, GRK5, GRN, GSDMB, GSN, GSTA1, GUCY1A1, GUCY1B1, HBB, HERC5, HLA-DQA1, HMGCS1, HMOX1, HOXC6, HPGD, HSBP1, HSD17B6, HSPB8, HSPG2, IFI16, IFI27, IFI6, IFITM1, IRF7,
ISCU, ISG15, JARID2, JCHAIN, KDR, KLF6, LAMP1, LAMP3, LAMP5, LBH, LGALS3BP, LGALS4, LRRFIP1, LSM5, LYZ, MAB21L2, MAGED2, MAOA, MATN2, MCAM, MFAP4, MGP, MID1, MNAT1, MORC4,
MUC2, MX1, MYCL, NANS, NCAM1, NGFR, NR2F2, NRIP3, OLFML2A, OPHN1, OSBPL8, P2RY14, PAN2, PCCA, PCP4, PDCD4, PHLDA1, PLA1A, PLA2G2A, PLAC8, PLCB4, PLEK, PLPP1, PLVAP, PSMD10,
PTGER4, PTPRC, PUF60, PWP1, RAB32, RAB38, RAP2A, RBMS1, RBP1, REEP1, RET, RGS1, RGS5, RNASE6, ROBO1, RRAGC, RUNX3, S100A10, SCD5, SCPEP1, SDCBP, SDS, SEC62, SELE, SELL,
SEMA6A, SERPINB9, SLC17A3, SLC67A1, SLCO2A1, SOX11, SPARCL1, SPATA2L, SQLE, SRC, SRGN, SRPX, STC1, STK38L, STOM, SV2C, TAC1, TARP, TFF1, TFF3, TGFBI, TGFBR2, THBD, THBS1, TIE1,
TMEM176A, TMEM176B, TMSB15A, TNFSF10, TNS1, TPP1, TPPP3, TRIM36, TRIM8, TSPAN8, TUBB2A, TUBB6, TXN, TYROBP, UCHL1, UCP2, VWF, WASHC3, WDTC1, WWOX, WWP1, ZDHHC11
